Organism: Homo sapiens
Source: Harmonizome dataset Carcinogenome Chemical Perturbation Carcinogenicity Signatures
Set type: small molecule perturbation
Association: gene-small molecule perturbation associations by differential expression of gene following small molecule perturbation
Measurement: gene expression by L1000 assay

Increased expression (71):
- WIF1 (Wnt inhibitory factor 1)
- GFPT1 (glutamine--fructose-6-phosphate transaminase 1)
- FHL2 (four and a half LIM domains 2)
- TXNRD1 (thioredoxin reductase 1)
- NUCB2 (nucleobindin 2)
- SQSTM1 (sequestosome 1)
- IL4R (interleukin 4 receptor)
- KIFBP (kinesin family binding protein)
- DUSP4 (dual specificity phosphatase 4)
- WIPI1 (WD repeat domain, phosphoinositide interacting 1)
- ARFGAP3 (ARF GTPase activating protein 3)
- SERPINE1 (serpin family E member 1)
- ST6GALNAC2 (ST6 N-acetylgalactosaminide alpha-2,6-sialyltransferase 2)
- DNAJB2 (DnaJ heat shock protein family (Hsp40) member B2)
- DDX10 (DEAD-box helicase 10)
- TERF2IP (TERF2 interacting protein)
- DUSP6 (dual specificity phosphatase 6)
- CLTC (clathrin heavy chain)
- SPAG4 (sperm associated antigen 4)
- ACTN4 (actinin alpha 4)
- EDEM1 (ER degradation enhancing alpha-mannosidase like protein 1)
- HERPUD1 (homocysteine inducible ER protein with ubiquitin like domain 1)
- NAGK (N-acetylglucosamine kinase)
- P4HA2 (prolyl 4-hydroxylase subunit alpha 2)
- IQGAP1 (IQ motif containing GTPase activating protein 1)
- SLC2A10 (solute carrier family 2 member 10)
- LRRC41 (leucine rich repeat containing 41)
- MLLT11 (MLLT11 transcription factor 7 cofactor)
- DNAJC3 (DnaJ heat shock protein family (Hsp40) member C3)
- P4HB (prolyl 4-hydroxylase subunit beta)
- TMEM214 (transmembrane protein 214)
- ULBP2 (UL16 binding protein 2)
- FAM114A1 (family with sequence similarity 114 member A1)
- CREB3L2 (cAMP responsive element binding protein 3 like 2)
- GLRX (glutaredoxin)
- TCHH (trichohyalin)
- HLCS (holocarboxylase synthetase)
- FEM1C (fem-1 homolog C)
- BCAR3 (BCAR3 adaptor protein, NSP family member)
- SPOCK1 (SPARC (osteonectin), cwcv and kazal like domains proteoglycan 1)
- ENTPD3 (ectonucleoside triphosphate diphosphohydrolase 3)
- GPX2 (glutathione peroxidase 2)
- ACBD3 (acyl-CoA binding domain containing 3)
- MAP1B (microtubule associated protein 1B)
- COPG1 (coat protein complex I subunit gamma 1)
- IER3 (immediate early response 3)
- NDRG4 (NDRG family member 4)
- HMGA2 (high mobility group AT-hook 2)
- ITPRID2 (ITPR interacting domain containing 2)
- DNAJB1 (DnaJ heat shock protein family (Hsp40) member B1)
- COLGALT2 (collagen beta(1-O)galactosyltransferase 2)
- NRCAM (neuronal cell adhesion molecule)
- KIF3C (kinesin family member 3C)
- MALT1 (MALT1 paracaspase)
- GPR107 (G protein-coupled receptor 107)
- STXBP1 (syntaxin binding protein 1)
- MSX2 (msh homeobox 2)
- SH3BGRL3 (SH3 domain binding glutamate rich protein like 3)
- OSBPL10 (oxysterol binding protein like 10)
- TCP11L1 (t-complex 11 like 1)
- CBR1 (carbonyl reductase 1)
- FNDC3B (fibronectin type III domain containing 3B)
- NDUFAF3 (NADH:ubiquinone oxidoreductase complex assembly factor 3)
- LAMB3 (laminin subunit beta 3)
- SYTL3 (synaptotagmin like 3)
- SIL1 (SIL1 nucleotide exchange factor)
- NDEL1 (nudE neurodevelopment protein 1 like 1)
- SERPINB8 (serpin family B member 8)
- CBR3 (carbonyl reductase 3)
- SUCO (SUN domain containing ossification factor)
- BSDC1 (BSD domain containing 1)

Decreased expression (172):
CDC20, CYCS, CCNB1, NCK1, CCNB2, PSMD10, PLK1, TTK, RPIA, TSC22D3, HMMR, PDSS1, NEK2, LDHB, BIRC5, CEBPZ, CKS2, TOP2A, TEX10, MAD2L1, DCK, AHCY, CCNB1IP1, PNRC2, DDX39A,
CDC25C, KIF4A, CENPA, SDHAF3, NUP85, CCNA2, UBE2C, MRPS22, PSRC1, PCNA, TCEAL4, DLGAP5, MRPS7, CDK1, DHRS7, LSM2, CDC25B, COX16, LBR, SLC25A10, COG2, MCRS1, KIF20A, PNRC1, TROAP,
DDIT4, MRPS27, H2AX, NDC80, ITGAE, PRR15L, PBK, APIP, MLF1, SLC25A5, HMGB2, TIMM9, DEK, PIMREG, IGBP1, COXFA4, NPM3, DEPDC1, RBMX, TIMM8A, KIF14, CDCA3, STMN1, RACGAP1, NUSAP1,
EAPP, ZBTB35, PTTG1, GTF2A2, CDKN3, PSME1, TWNK, ASPM, GIN1, METTL3, ADSL, MRPL58, HJURP, SNX6, RNFT1-DT, KPNA2, UQCRC2, TMT1A, PPP1CC, LBHD1, EIF3E, UBL5, MNS1, DBF4, METTL4,
INTS12, RPL10A, ZFAND1, SPA17, TCEAL9, H2AC25, SNRPB, TIMM10, LETMD1, UIMC1, NDUFV2, COX7B, ATP5PO, NOL11, SMNDC1, CKS1B, POLR2G, CNIH1, PSMG2, GIMAP6, PSME3IP1, RPS21, ZKSCAN2, TPX2, RPS8,
ZNF862, TOGARAM1, TMEM187, NDC1, IDH3B, SFRP4, ITGB3BP, NDUFAF4, ECSIT, BCS1L, KIF18A, CCNG1, ABCB7, SECTM1, UTP18, PSMA2, SETMAR, MFAP4, APEX1, PTPRK, RPA3, ATP6V1D, PSMA6, CSTF2, METTL8,
TOMM22, ING4, RPP40, GTPBP8, AGPAT1, IPCEF1, GMPR2, SNRPD2, FIRRM, NFKBIA, CDCA8, RPL28, TIMM44, NAT9, TAF11, TMEM165, NIPSNAP2, SMIM41, ABCC4, PPIH, PDK4, PRKCB

Gene set: CRCGN015_MCF10A_48H:M08
norethynodrel 33.43 um perturbation at 48 h in MCF10A (Carcinogenome)
